# AE-36-GL26_1uM

Organism: Homo sapiens
Source: Harmonizome dataset NIBR DRUG-seq U2OS MoA Box Gene Expression Profiles
Set type: drug perturbation
Association: gene-drug perturbation associations by differential expression of gene following drug perturbation
Measurement: gene expression by RNA-seq

Dose=1uM, 2-(2,6-dichlorophenyl)-1H-indole-6-carboxylic acid quinolin-2-ylamide (Novartis, 66965677)

Increased expression (1):
MYL2

Link: https://pubchem.ncbi.nlm.nih.gov/compound/66965677
